# L-168049

Organism: Homo sapiens
Source: Enrichr library LINCS L1000 Chem Pert Consensus Sigs
Set type: genes differentially expressed after treatment with a drug or compound
Resource: https://maayanlab.cloud/sigcom-lincs/#/Download

Up-regulated or higher (244):
LEPR, OGDHL, TACSTD2, KRT23, ADH1B, LEF1, LPAR1, OXTR, VEGFA, CDCP1, MT1HL1, ITGB4, MEOX2, SERPINB2, MT1F, CD40, SLC67A1, SALL1, PIP, MT1H, SLC1A1, ENPEP, IFRD2, SPG11, APOA1,
ANXA1, BAZ2B, GATM, PRSS8, AHCYL1, SLC7A11, CKAP4, CFH, ID1, ITPRID2, SLC35G2, TFPI, SDC1, MTTP, TDO2, FOLR1, ALDH3A1, FLII, BACH1, CADPS2, CRABP1, GALNT6, KRT7, KYNU, MET,
SORBS2, RND3, TMED5, IRAK1, VPS28, CXCL14, TPD52L1, PYROXD1, ZNF83, AMIGO2, YBX3, CYB5R2, CDC42EP3, PLA2G4A, AHR, CEBPB, PPFIBP2, GRB14, IGF2BP3, MAN2A1, RBP4, PDE4A, SNAI2, SCGB2A1, NPY1R,
TMEM176B, SHMT2, SLC7A7, FMOD, XBP1, EPB41L4B, TRAM1, KLHL2, GOLT1B, CFB, IFI16, MT1G, SPTBN2, RAD23B, TBC1D9, MLPH, AOX1, OPHN1, PLEKHA5, ZNF217, HERPUD1, AHNAK, AKR1B10, NFATC3, CYP2E1,
STXBP2, SDC2, ACP2, C4BPB, SQSTM1, F3, PCK2, TPBG, BCL2L2, KRT14, LBP, IGFBP1, P2RX5, NPAS2, CYP1B1, CA2, GSTA1, SERPINA3, CDC20, VTCN1, CPNE1, CPS1, SLCO1B3, KRT15, PDGFC,
S100A12, UGT2B28, CFI, RHOD, SERPINB5, ANG, VAMP8, SLC39A8, IRS1, INHBB, PLSCR4, LAMB3, TFF1, LCN2, RGCC, RBM47, CALB1, APOB, ALB, AQP3, VNN1, CA12, CFHR2, MT1E, SLC2A10,
ALDH8A1, VLDLR, DUSP4, CDA, TFPI2, UGDH, SCGB1D2, PDZK1, AGTR1, GNAS, TMEM176A, DNALI1, SPR, SCGB2A2, DPYD, AKR1C1, CYP26B1, G0S2, CHST15, CRABP2, AKR1C2, TIMM17B, IGFBP5, WDR45, IGFBP6,
CST1, MFAP5, CST4, LAPTM4A, LPP, FABP4, DDIT4, FBXL12, ANXA10, PAX5, MCFD2, CASP10, LTF, AP1M2, MACROD1, LY96, SLC35A2, LMO2, CANX, TCN1, CYBRD1, GULP1, SERPINA1, VPS13C, ANXA3,
GPR37, PLEKHM1, DKK1, ALCAM, RTN2, NRP1, FST, FOSL1, ACOX2, INHBA, KRT19, BCL2L1, PON3, AHNAK2, HMGCS2, CERS2, TRPS1, NUPR1, PERP, PROM1, AZGP1, MGLL, ARNT2, PLCB3, USP6NL,
TNFRSF11B, CHD9, PLAAT4, PSMD5, DCPH1, EXT1, STAT6, PXDC1, ALDOB, MAP4K4, CHAC1, TAGLN, RHOBTB3, ASS1, ALDH1L1, FNDC3A, S100A11, STEAP3, DLC1

Down-regulated or lower (245):
AAMDC, ABCG2, ABL1, ACACA, ACOT7, ACOT9, ADARB1, AKR7A2, ALG8, ANKRD11, ARHGAP15, ARHGAP26, ARL6IP5, ARRB1, ASCL1, ATP1B3, ATP5F1C, AVPI1, BCL2A1, BPHL, BRD2, BTG3, CACYBP, CBR3, CBX1,
CCL4, CCL5, CD2, CD200, CD300A, CD3D, CD52, CD69, CD8A, CD9, CDC45, CDH1, CDH17, CDKN2A, CEACAM5, CEACAM7, CGA, CHP1, CLIC5, CLNS1A, CMC2, COL4A2, COQ8A, COX7A1, CPA3,
CXADR, CXCL13, CYFIP2, CYP4B1, DCBLD2, DCT, DDX3Y, DGKZ, DHFR, DLD, DNAJA1, DNAJB1, DSTN, DUSP2, EFNB2, EGLN1, EGR3, EIF1AY, EIF4A3, EMP2, F2R, FABP5, FAM107A, FAM162A, FAR2,
FASTKD5, FCGR3B, FOXF1, G3BP1, GABARAPL2, GGCT, GINS2, GLRX5, GNPTAB, GSN, GSTA4, GZMA, GZMB, GZMH, GZMK, HAT1, HERC6, HMG20B, HPGD, HSD17B11, HSPA1A, HSPA6, HSPA8, HSPH1, IFI6,
IFIT1, IFNG, IKBKE, INPP5F, IRF4, IRF7, JMJD6, JUNB, KCNN2, KRT20, LAPTM4B, LEPROTL1, LGALS3BP, LRP4, LSM1, LSM5, LTB, LTBP3, LXN, MCAM, MCOLN1, MGST3, MMP12, MNDA, MUC4,
MXRA7, MYBPC1, MYLIP, NAMPT, NBL1, NCAPD3, NFE2L3, NLRP2, NMB, NOX1, NPTX2, NR4A3, NREP, NUTF2, OAS1, OAS3, ODC1, ORC5, OTULINL, PAK1, PARM1, PBK, PCP4, PDE4D, PFKL,
PHACTR1, PI3, PI4KA, PIR, PITPNC1, PLD3, PLGRKT, PLN, PMEL, POLA1, POLE2, POLR1D, POLR2F, POLR2J2, POP5, PPM1D, PPP1CC, PPP2R5E, PRAME, PRELP, PRF1, PRKAR2B, PRKCB, PTP4A1, PUF60,
PXMP2, RAB11FIP1, RAB4A, RAD51C, RAMP1, RARRES1, RELB, RFC3, RFC5, RGS1, RGS2, RHOB, RLN1, RNF144A, RPS4Y1, RRS1, RSAD2, RUNX3, S100A7, S100A8, S100A9, SAMHD1, SAP18, SDHAF3, SERPINB9,
SERPINF1, SFPQ, SFRP4, SLC12A2, SLC26A2, SLC26A3, SLC27A2, SLC46A3, SMS, SMYD3, SNRNP25, SNRPF, SOD1, SORBS1, SPARC, SPIB, SPOCK1, SPON1, SRC, TARP, TBX2, TBXA2R, TENM4, TEX10, TFAP2A,
TFF3, TGFBR2, THAP12, TIAM1, TIMP3, TKTL1, TM7SF2, TMEM14A, TMEM14B, TOX3, TUBA1A, TUBB6, UBB, UBE2N, UFD1, UQCRH, USP18, XCL1, ZNF331, ZNF394
